CBLN3
Homo sapiens, CM4AI KOLF21J CRISPRi Gene Perturbation Atlas, Harmonizome

Up-regulated genes (298):
S100A14, P2RY11, PASD1, IRX3, RELN, COMMD10, AFF4, CD8A, NRSN1, LOC124902694, PON3, DCST1, NSL1, FNDC8, C5orf46, NEMP1, CHCT1, MEP1B, STAR, LIPH, MPL, ADAM11, CYP2J2, OR56A1, MB,
VPS37A, TMEM267, MARCHF9, SMG1, SLC16A8, CLEC4A, NOXA1, TRIM69, SETD1B, MCEE, EXOSC5, LINGO3, MFSD6L, PSTPIP1, IFI16, FAM178B, ZNF317, OR3A3, CIROZ, HLA-DOB, LCMT1, GTF2A1L, ICA1, COL8A2, VTCN1,
GPR149, BOC, GABPB1, DGCR2, SERPINI2, SEMA3B, SLC2A2, HK3, MCM8, CLIP4, DNAH10, TP63, MINDY4B, STMP1, RBM11, AIPL1, ANPEP, GPR21, NBPF12, LGALS7B, SLITRK1, ADAM20, SLC5A5, MGAM, SYTL3,
EDN3, RRP15, TSNAXIP1, KDSR, CASS4, ZDBF2, NFKB2, CHD2, SPACA9, APOBEC4, TEX53, BICD2, FCRLB, OCM, SOD1, VIRMA, R3HDM2, PROX2, CLUL1, LATS1, CFAP99, SF3A1, APBB1IP, ANGPTL3, PADI4,
SPATA6, PA2G4, FKBP5, ZNF599, FAM151A, CPHXL2, CDIN1, EVPL, ZNF570, ALKAL1, CHST5, CLEC9A, GDF6, RIPOR1, TMEM132D, PLIN4, MMEL1, PHYH, LIX1, FAM81B, CSNK1G3, HAO2, DNAJC12, LPAR5, RLN3,
CCNA1, ZNF541, CHMP7, JUNB, CYTIP, MMADHC, BCLAF1, SMARCE1, ACOT6, ZNF311, MMP3, TEX46, TMEM176A, PANX3, GNLY, AMN, CNGB3, COL21A1, EXOC3L1, KISS1R, SGK2, DNAI1, NAT2, SAMD7, TACC1,
TCF21, GTF2IRD1, DYNLRB2, GPR6, LCNL1, PRR4, AQP9, WDR72, PAX3, LHX1, MAMLD1, HRH4, CD6, ETNPPL, MAMDC4, NMUR1, NFX1, MUCL3, NQO2, AGXT2, MS4A15, OSGIN1, PLGLB1, IL21R, MILR1,
GJC2, MMAA, NLRP1, PTPDC1, H3-7, PNMA5, KLRK1, VEGFD, FLACC1, LINC02798, SPINK9, TENT4A, BBS5, UPK2, ATP8B2, OSR2, SLC39A4, IFIT2, FAM187B, KIF6, SAMD15, C8orf48, HNF4A, UGT2B7, GPR179,
MINAR2, TAB1, SOX7, OSBPL1A, C11orf86, MEI4, NME5, PTPRD, GFY, ETFBKMT, SLC34A2, CIAO3, MAFA, CAND1, EPX, SLC5A4, LRRC66, ERICH5, LRRC4C, POLE2, CSF1, C11orf16, AGFG1, SPAG4, TRIM11,
FNDC7, CIT, PCDHGA2, SLC51B, WAS, ENTHD1, LRRTM4, DEFB109B, UGT2A1, MYO1E, TRIM10, SENP5, TNPO3, JAG2, SMIM17, LMOD3, CC2D1A, FN3KRP, FNBP1, CITED1, COL20A1, ONECUT1, RSPH4A, RGS12, STKLD1,
ZNF688, VILL, KRTDAP, CBX4, ZACN, MAB21L1, GPR52, HSCB, GDPD3, HDAC7, PRSS57, OR2H2, MIB2, THBD, CD300A, VN1R1, ATG2A, TMX4, PAPOLG, LRRC39, IER5L, TGM6, PJA1, PCBP3, CASP4,
ANKRD63, UPP2, NPY2R, LIMS1, TTC16, KIDINS220, NDRG4, APOL6, ALX3, BSX, DIABLO, TRPM5, LBP, TTBK1, TRIM72, ATAD3C, GJB1, ETV3L, STK31, ECT2L, USP7, NGRN, SMIM43
